UBE2K
Homo sapiens, CM4AI KOLF21J CRISPRi Gene Perturbation Atlas, Harmonizome

Up-regulated genes (214):
ABCB11, ABCG5, ACKR2, ACTL8, ACY3, ADAM7, ADAMTS6, ADH1A, ADPRHL1, AKR1B15, ALDH3A1, AMDHD1, ANKHD1, ANXA13, ARFGAP2, ARHGAP36, ARHGEF15, ASB15, ATP9A, AWAT1, BFSP2, C20orf202, C2orf92, CACNA1S, CAMK1D,
CBY1, CCDC144A, CCDC78, CCR9, CD22, CD5, CD68, CDC26, CDHR5, CDK2, CEACAM20, CELA3B, CFAP276, CFAP54, CIROZ, CITED2, CLCN1, CLRN2, COTL1, CSHL1, CXCR5, DDX27, DDX3X, DEFB107B, DEFB134,
DHRS9, DNAAF19, DNMT1, DRD1, ECM1, EDN2, ERVFRD-1, ESPNL, ESR1, ESYT2, EXOSC5, FAIM2, FAM240C, FANCE, FBXL17, FIGN, FLRT3, FNDC8, FOLR1, FUT5, GMPR, GPR35, GPR52, GSTT2, GSTT2B,
GYS2, H4C14, HBB, HCN2, HGD, HK3, HPX, IFIT1B, IKBKG, IL1R2, INTS2, IPO13, ISL1, ITGB2, JAKMIP3, KBTBD13, KCNA1, KLF2, KLHL33, KLHL35, KLHL41, KRTAP10-12, LHX2, LIPT1, LOC124900192,
LOC124905976, LORICRIN, LPAR1, LRFN3, LRRC24, LRRC43, LRRC74B, LRRK2, LY6L, LY96, MAG, MAJIN, MAP3K19, MAPK11, MEGF6, MEOX1, MORF4L2, MRC1, MUC17, MYL6, MYO1A, NDP, NUTF2, NXPH4, ODAPH,
OR10A2, OR13A1, ORC6, OTUD5, P2RY2, PAOX, PAX8, PAX9, PBOV1, PCDHAC2, PDCD1LG2, PENK, PF4V1, PI16, PIGZ, PITX2, PLB1, PLCXD3, PPID, PRDX6, PRKD1, PRRX1, PRSS33, PRSS38, PTMS,
PUS3, RAB5A, RAN, RASSF6, RAX2, RGPD4, RGS4, RPL32, RPL36, RPS17, RPS2, RPS4X, RUNDC3B, SAMD4A, SCG3, SERPINB5, SF3B6, SHOX2, SLC23A1, SLC25A34, SLC25A45, SLC35D1, SLC37A2, SLC38A3, SLC4A10,
SLC6A6, SLITRK1, SMIM47, SPATS1, SPINK6, SRGN, STAT2, SULT1A3, SYT17, SYTL4, TARM1, TBX22, TBXT, TCF23, TENM1, TEX10, TEX11, TFEC, THRSP, TIGD3, TLE4, TMEM144, TMEM165, TMEM272, TMEM40,
TMEM86A, TNMD, TOMM20L, TSHZ1, TTBK2, TUBB, WDR64, WNT10B, ZC3H11A, ZMYND12, ZNF280D, ZNF479, ZNF644, ZNF804A
